CPXCR1
Homo sapiens, CM4AI KOLF21J CRISPRi Gene Perturbation Atlas, Harmonizome

Up-regulated genes (229):
ABHD18 ACOT12 ACY1 AHNAK2 ALB ALDH3B2 ANKDD1B ANKK1 ANKRD30B ANKRD62 AOC3 APOF APOH ART1 ASB1 ASB15 BMF BMP8B C19orf73 C1orf146 C4orf17 C7orf57 CABCOCO1 CAPN14 CAPS2
CCDC190 CCL15 CCNI2 CCT7 CD79A CDC7 CDK5R2 CDKN2A CDNF CEACAM16 CEACAM8 CEP70 CFAP126 CFAP73 CHIT1 CHRM4 CHRNB3 COG5 COL15A1 CRIP1 CRIP3 CRMP1 CRYBA1 CSPG4 CXCL17
CYP2C19 DCAF12L2 DELE1 DGAT2L6 DGKK DMRTC1 DNASE1L1 DPF3 DUOXA1 DUSP9 EBF2 ELFN2 EMCN EML5 ENTREP2 EPPIN EVPLL EXOC1L FADS6 FAM161B FAM180A FAM20C FAM220A FAM3D FAM9B
FFAR4 FRMD8 FXYD2 GABRA4 GAPDHS GBP4 GBP6 GC GCNT3 GDNF GJE1 GK3 GLRA3 GLS2 GNAT2 GOLGA8Q GPR17 GPRC5D GSR H1-6 H4C15 HARS1 HCRTR1 HEPHL1 HLA-G
HOGA1 HORMAD1 HSF1 IL15RA IL21R IL23A IL5RA INO80 ISLR ITGA1 JAKMIP2 JHY KCNE4 KCNS2 LEO1 LOC107986837 LRRC32 LTB4R2 LYPD5 M1AP MAGIX MAP3K7CL MARCHF10 MCCD1 MCM5
MICALL2 MIOX MPIG6B MTMR12 MX2 MYO3A MYOM3 MYZAP NEU4 NEUROD2 NFE2 NR2F2 NTN5 OASL OOSP3 OR10AG1 OR52H1 OVOL3 OXER1 P2RX2 P2RX6 PABPC1L2A PASD1 PATZ1 PAX3
PCDHA11 PCDHB4 PDE6A PHOSPHO1 PLAG1 PLB1 PLBD2 PODN POSTN PRKG1 PRSS21 PRSS27 PUS1 PXT1 RAD51AP2 RAG2 RANBP3L REPS1 REXO2 RFPL2 RFX2 RHBG RIIAD1 RNF39 RNF41
RSPH1 RTP3 S100A9 SAAL1 SARS2 SCN10A SELENOI SELP SERP1 SERPINA5 SHCBP1L SIDT1 SIX6 SLC15A4 SLC22A13 SLC36A2 SLC6A2 SMIM5 SPINK14 SPINT3 SPMIP10 SPX SSTR1 ST18 STARD5
STK31 STK35 SYT15 TACO1 TAS2R5 TBC1D21 TEX35 TGM7 TMEM132C TMEM225B TMIGD2 TNFRSF13B TNNI1 TRIM7 TRPV6 TSPAN8 TUBB8 TVP23C UBA7 UMODL1 UTS2B VPS26A WFDC10A ZBTB42 ZC3H11C
ZIK1 ZNF416 ZNF440 ZNF831
